Organism: Homo sapiens
Source: Harmonizome dataset Carcinogenome Chemical Perturbation Carcinogenicity Signatures
Set type: small molecule perturbation
Association: gene-small molecule perturbation associations by differential expression of gene following small molecule perturbation
Measurement: gene expression by L1000 assay

Increased expression (21):
- ABCC5 (ATP binding cassette subfamily C member 5)
- P4HTM (prolyl 4-hydroxylase, transmembrane)
- MLLT11 (MLLT11 transcription factor 7 cofactor)
- INPP4B (inositol polyphosphate-4-phosphatase type II B)
- GPATCH8 (G-patch domain containing 8)
- PPARG (peroxisome proliferator activated receptor gamma)
- TIMM22 (translocase of inner mitochondrial membrane 22)
- SKIC8 (SKI8 subunit of superkiller complex)
- PEX11A (peroxisomal biogenesis factor 11 alpha)
- ATP11B (ATPase phospholipid transporting 11B (putative))
- DIPK1A (divergent protein kinase domain 1A)
- CYCS (cytochrome c, somatic)
- RRS1 (regulator of ribosome synthesis 1)
- CHMP6 (charged multivesicular body protein 6)
- CXCL2 (C-X-C motif chemokine ligand 2)
- RRAGA (Ras related GTP binding A)
- ETS1 (ETS proto-oncogene 1, transcription factor)
- FSD1 (fibronectin type III and SPRY domain containing 1)
- CHN1 (chimerin 1)
- TXNL4B (thioredoxin like 4B)
- IGFBP2 (insulin like growth factor binding protein 2)

Decreased expression (20):
- LDHD (lactate dehydrogenase D)
- ZNF586 (zinc finger protein 586)
- OXA1L (OXA1L mitochondrial inner membrane insertase)
- TLR4 (toll like receptor 4)
- CCNB2 (cyclin B2)
- ST6GALNAC2 (ST6 N-acetylgalactosaminide alpha-2,6-sialyltransferase 2)
- SLC7A5 (solute carrier family 7 member 5)
- PLK1 (polo like kinase 1)
- CNDP2 (carnosine dipeptidase 2)
- HMG20B (high mobility group 20B)
- CASP7 (caspase 7)
- PCNA (proliferating cell nuclear antigen)
- ADI1 (acireductone dioxygenase 1)
- PLEKHJ1 (pleckstrin homology domain containing J1)
- YTHDF1 (YTH N6-methyladenosine RNA binding protein F1)
- FKBP6 (FKBP prolyl isomerase family member 6 (inactive))
- SUPV3L1 (Suv3 like RNA helicase)
- FOLR3 (folate receptor gamma)
- GNAS (GNAS complex locus)
- PIWIL1 (piwi like RNA-mediated gene silencing 1)

Gene set: CRCGN014_HEPG2_3H:C09
bromodichloromethane 40.2 um perturbation at 3 h in HEPG2 (Carcinogenome)
